# CPC020 MCF7 24H-BRD-K78373679-10.0

Organism: Homo sapiens
Source: Enrichr library LINCS L1000 Chem Pert
Set type: genes differentially expressed after treatment with a drug or compound
Resource: https://clue.io/

Up-regulated or higher (19):
AAK1, AASS, ABI2, ARHGDIA, BAD, CD8B, CEP68, CLU, CYP2E1, ENSA, FFAR2, IFT122, MIA2, MIR9-1HG, NMRK1, PDGFRA, PPP3R1, SLCO5A1, TMCO1

Down-regulated or lower (13):
APBB2, BCLAF1, DNASE2, GDF11, GFRA3, HLTF, IKBKB, LLPH, NUSAP1, PRB1, RRN3, VIPAS39, WIPF2
